# CRCGN012_HEPG2_24H:D22

Organism: Homo sapiens
Source: Harmonizome dataset Carcinogenome Chemical Perturbation Carcinogenicity Signatures
Set type: small molecule perturbation
Association: gene-small molecule perturbation associations by differential expression of gene following small molecule perturbation
Measurement: gene expression by L1000 assay

g-butyrolactone 4.9 um perturbation at 24 h in HEPG2 (Carcinogenome)

Increased expression (39):
INPP4B, STIMATE, RPL39L, AMDHD2, ADRB2, HOXA10, ABCC5, CBR3, MNAT1, UBQLN2, NOTCH1, GPATCH8, PNKP, PRR15L, BACE2, EPHB2, ZNF589, PRKCH, PFKL, STK10, E2F2, NLRP2B, MAP7, ATP11B, LCN2,
NUDT9, DYRK3, CLPX, MAMLD1, FSD1, ACBD4, DNAJB2, SNAP25, YPEL1, MELTF, IKZF1, SFTPB, CASP2, ARHGAP4

Decreased expression (20):
ST6GALNAC2 DNM1L CCNB2 ABL1 SLC7A5 KDM3A UGDH HERPUD1 RPIA PPP2R3C ADI1 PCNA CDC20 TCERG1 CCNB1 LDHD IARS2 ZMIZ1 ASAH1 GRB7
